Organism: Homo sapiens
Source: Harmonizome dataset Tahoe Therapeutics Tahoe 100M Perturbation Atlas
Set type: drug perturbation
Association: gene-drug perturbation associations by differential expression of gene following drug perturbation
Measurement: gene expression by RNA-seq

Increased expression (100):
- DDX1 (DEAD-box helicase 1)
- VCL (vinculin)
- TLE4 (TLE family member 4, transcriptional corepressor)
- GAPDH (glyceraldehyde-3-phosphate dehydrogenase)
- FAM13A (family with sequence similarity 13 member A)
- HSP90AB1 (heat shock protein 90 alpha family class B member 1)
- UBR5 (ubiquitin protein ligase E3 component n-recognin 5)
- HELZ (helicase with zinc finger)
- IGF2 (insulin like growth factor 2)
- ZSWIM6 (zinc finger SWIM-type containing 6)
- RPS6 (ribosomal protein S6)
- PABPC1 (poly(A) binding protein cytoplasmic 1)
- SOX9 (SRY-box transcription factor 9)
- VIM (vimentin)
- RBPJ (recombination signal binding protein for immunoglobulin kappa J region)
- TOP2A (DNA topoisomerase II alpha)
- HILPDA (hypoxia inducible lipid droplet associated)
- LUC7L3 (LUC7 like 3 pre-mRNA splicing factor)
- FNBP1 (formin binding protein 1)
- HNRNPC (heterogeneous nuclear ribonucleoprotein C)
- PTMA (prothymosin alpha)
- SPARC (secreted protein acidic and cysteine rich)
- EIF1 (eukaryotic translation initiation factor 1)
- MYCN (MYCN proto-oncogene, bHLH transcription factor)
- PPFIBP1 (PPFIB scaffold protein 1)
- EEF2 (eukaryotic translation elongation factor 2)
- TIMP3 (TIMP metallopeptidase inhibitor 3)
- TRIB2 (tribbles pseudokinase 2)
- MEIS2 (Meis homeobox 2)
- FAM107B (family with sequence similarity 107 member B)
- EGR1 (early growth response 1)
- HSP90B1 (heat shock protein 90 beta family member 1)
- STK38L (serine/threonine kinase 38 like)
- SLIT2 (slit guidance ligand 2)
- HSP90AA1 (heat shock protein 90 alpha family class A member 1)
- TEAD1 (TEA domain transcription factor 1)
- CXXC5 (CXXC finger protein 5)
- RPS2 (ribosomal protein S2)
- ASH1L (ASH1 like histone lysine methyltransferase)
- MAP3K1 (mitogen-activated protein kinase kinase kinase 1)
- TRIM24 (tripartite motif containing 24)
- MED13 (mediator complex subunit 13)
- FERMT2 (FERM domain containing kindlin 2)
- KTN1 (kinectin 1)
- RPS12 (ribosomal protein S12)
- VEGFA (vascular endothelial growth factor A)
- RNF150 (ring finger protein 150)
- QKI (QKI, KH domain containing RNA binding)
- VMP1 (vacuole membrane protein 1)
- RPL32 (ribosomal protein L32)
- SEPTIN7 (septin 7)
- PLOD2 (procollagen-lysine,2-oxoglutarate 5-dioxygenase 2)
- DTNA (dystrobrevin alpha)
- TPM1 (tropomyosin 1)
- ZNF148 (zinc finger protein 148)
- SLITRK6 (SLIT and NTRK like family member 6)
- TRA2A (transformer 2 alpha homolog)
- THBS1 (thrombospondin 1)
- PFKFB4 (6-phosphofructo-2-kinase/fructose-2,6-biphosphatase 4)
- DDIT4 (DNA damage inducible transcript 4)
- PCM1 (pericentriolar material 1)
- RPS23 (ribosomal protein S23)
- PNISR (PNN interacting serine and arginine rich protein)
- RYBP (RING1 and YY1 binding protein)
- MED13L (mediator complex subunit 13L)
- DNMBP (dynamin binding protein)
- PHIP (PHIP subunit of CUL4-Ring ligase complex)
- GATA3 (GATA binding protein 3)
- PPM1D (protein phosphatase, Mg2+/Mn2+ dependent 1D)
- P4HA1 (prolyl 4-hydroxylase subunit alpha 1)
- ZC3HAV1 (zinc finger CCCH-type containing, antiviral 1)
- CENPF (centromere protein F)
- ZFP36L1 (ZFP36 like 1 zinc finger CCCH-type)
- RPL27 (ribosomal protein L27)
- LPIN1 (lipin 1)
- ACTN1 (actinin alpha 1)
- MAN1A1 (mannosidase alpha class 1A member 1)
- CTNND1 (catenin delta 1)
- KMT2C (lysine methyltransferase 2C)
- RARA (retinoic acid receptor alpha)
- PUM2 (pumilio RNA binding family member 2)
- SLC2A3 (solute carrier family 2 member 3)
- TFG (trafficking from ER to golgi regulator)
- KDM4C (lysine demethylase 4C)
- RPL17-C18orf32 (RPL17-C18orf32 readthrough)
- PELI1 (pellino E3 ubiquitin protein ligase 1)
- RPS11 (ribosomal protein S11)
- RPL23 (ribosomal protein L23)
- NCOR2 (nuclear receptor corepressor 2)
- PITPNC1 (phosphatidylinositol transfer protein cytoplasmic 1)
- RSRC2 (arginine and serine rich coiled-coil 2)
- PDE4D (phosphodiesterase 4D)
- KDM5B (lysine demethylase 5B)
- RPLP1 (ribosomal protein lateral stalk subunit P1)
- ASPH (aspartate beta-hydroxylase)
- TLN1 (talin 1)
- WDR45B (WD repeat domain 45B)
- ERO1A (endoplasmic reticulum oxidoreductase 1 alpha)
- KDM3A (lysine demethylase 3A)
- MYO1E (myosin IE)

Decreased expression (100):
NRG1, GULP1, SYT1, CEMIP, LIMCH1, GPC5, LSAMP, HSPA5, CADM2, DLC1, ZNF804A, NREP, SCN9A, RBMS3, ATRNL1, FRMD4A, PLEKHA5, NCAM2, TENT5A, GARS1, LINGO2, ZFAND3, AKT3, REV3L, IARS1,
AOPEP, RAI14, CPED1, PHF3, ANKS1B, TBC1D19, SVIL, AEBP2, AFF3, RPTOR, PTPRG, COL3A1, DKK2, PCDH9, TULP4, CD55, GREM2, RPS6KC1, MBD5, GDF15, CDK12, EXT1, CACNA2D1, STC1, NBEA,
EDEM3, SLC39A11, PALM2AKAP2, KPNB1, GRIK5, ACBD6, ESYT2, FHIT, RANBP17, RUNX1, STXBP5, PTRH2, DNAH14, ADGRG6, PBX1, SPTBN1, ESRRG, TPT1, TCF7L2, IGFBP4, FGF14, ADGRB3, RBMS1, UBE2D3, RASSF8,
HSPA9, HECW2, MTHFD1L, TMTC2, MAML2, IFI44L, FUBP3, WDR33, CDH2, ITGA1, GMDS, MCPH1, VPS54, SLC7A11, LRP1B, ZNF652, TRMT11, ANGPT1, DHRSX, SLC8A1, DLG1, DSCAM, BABAM2, ATXN10, SPAG16

Set: Celecoxib_CHP-212
Celecoxib perturbation in CHP-212 cell line (Tahoe Therapeutics)
